# PROKR2 knockdown 96h HEPG2

Organism: Homo sapiens
Source: Enrichr library L1000 Kinase and GPCR Perturbations
Set type: genes differentially expressed after knockdown, knockout, mutation or overexpression of the named gene
Resource: https://clue.io/

Up-regulated or higher (300):
ABCB11, ABCC8, ABCG1, ABHD18, ACOXL, ADAMTS6, ADGB, ADGRB1, ADM2, ADRB1, AFF2, AFF3, AGAP2, AKAP5, AKT2, ALOX12, ALOX15, ALX4, AOAH, APOL3, ARFRP1, ARHGAP4, ARHGEF11, ARK2N, ATF7,
ATN1, ATP2B3, ATP8B2, ATXN3L, BBS4, BCL2, BIRC3, BRS3, BTF3P11, BZW2, C14ORF56, C2orf72, CACNA1E, CALCR, CASS4, CBX2, CCAR2, CCT8L2, CDC42EP4, CDH20, CDK18, CDON, CEP164, CER1, CFAP410,
CHAT, CHKA, CHRNA4, CHRNE, CIITA, CLDN9, CMTR1, CNR2, COL16A1, COL19A1, COQ8B, CRHR2, CRYGC, CXCR3, CYP2U1, CYRIB, DBP, DCAKD, DCC, DCHS1, DCHS2, DERL2, DISC1, DPH5, DRD2,
DRD4, DYM, EMX1, EPB41L5, EPO, EPS15L1, ERN1, EXOC7, F9, FAIM2, FAM215A, FAM224A, FASLG, FBXO2, FBXO4, FBXW4P1, FGF4, FLII, FOXD3, FOXN3, FSTL4, FZD9, GABRR1, GALR1, GALR2,
GARNL3, GAS8-AS1, GH2, GJC1, GJC2, GLRA2, GML, GNB1L, GNRHR, GPR137, GPR157, GPR3, GPR45, GPR52, GREB1L, GRK1, GSC2, GUCA2A, HACL2, HCFC1, HCN2, HCRT, HINFP, HLA-A, HLA-DOA,
HR44, ICE1, ICOS, IFNA2, IL17RC, IL22RA1, IL36A, IL3RA, ITGB1, KCNE1, KCNH4, KCNJ13, KDELR1, KIAA1654, KIF25-AS1, KLF15, KLK14, KMT2A, KSR1, L3MBTL1, LATS1, LCP2, LDLR, LHX3, LILRP2,
LINC00342, LIPG, LOC100127886, LOC100287590, LOC100505960, LOC100507164, LOC100507424, LPIN1, LZTS1, MAG, MAP3K10, MAPK8IP1, MBD3, MC3R, MED13L, MFNG, MIR622, MLL4, MOCS3, MUSK, MYCT1, MYH15, MYH6, NAG18, NEK11,
NEU3, NOVA2, NPFF, NPIPB3, NPR3, NPY2R, NR2F6, NR5A1, NSDHL, NUMA1, OGFR, OMP, OR1A2, OR1F2P, OR2F2, OR2J2, OR3A2, OR51E2, OR7C1, ORAI2, OSBPL7, P2RX6, PAPOLB, PAPPA2, PATZ1,
PAX3, PBXIP1, PCDH11X, PCDH7, PCDHA3, PCDHGA11, PEX14, PFKFB2, PGLYRP4, PHB2, PKD1, PLA2G2E, PLCB2, PLEKHG3, POFUT2, POGZ, POMT1, POU3F3, PPARA, PPIAL4A, PPP1R12B, PPP1R37, PPP6R2, PRL, PRO2964,
PTMS, RAD21L1, RAPGEF1, RBFOX1, RBM17, REPS1, RGR, RGS11, RING1, RNF185, RPL15, RPL3L, RRP12, RXFP3, RXRA, RYK, S100A5, SARS2, SCNN1G, SETBP1, SH3BP2, SHBG, SHOX2, SIGLEC5, SIGLEC7,
SLC1A3, SLC26A10P, SLC35E1, SLC8A1, SLC9A3, SNRPA, SNTG2, SOCS1, SOX3, SPATA1, SPI1, SQSTM1, SSTR5, ST8SIA3, STK4, STOML2, TACR1, TBCD, TEF, THRA, THTPA, TLK2, TMEM259, TMEM94, TMPRSS11D,
TNFRSF10D, TNKS, TNR, TOM1, TRMT44, TRPC3, TSNAXIP1, TTLL1, TTLL5, TWIST1, USP27X, VENTXP1, WNT3, WRN, WRNIP1, WSCD2, XYLB, YPEL1, ZEB1, ZIM2, ZNF208, ZNF334, ZNF780B, ZNF862, ZSCAN2

Down-regulated or lower (300):
BRCA2, CPSF6, CCT8, ZNF484, ULBP2, MTARC2, PIGP, ARL3, GCFC2, NCBP1, SLC25A21, ANKRD26, APAF1, COX11, PASK, SEC31A, RPS14, RINT1, RABGGTB, EXOSC7, VAX2, CAND1, PATJ, EPB41L1, IFIT5,
TYMS, PICALM, MRPL16, PPDPF, RBM34, RSL1D1, VBP1, C6orf120, HDDC2, NUFIP1, GLRX3, URGCP, CCT5, KIF18A, RWDD2A, CIAPIN1, CELSR2, TIPIN, DNAJC9, MYO5A, PPP1CB, EIF3J, AASDHPPT, DTX2P1-UPK3BP1-PMS2P11, UFSP2,
CDC42EP2, THAP1, TMEM208, FMR1, TOR1A, PA2G4, SUOX, ANGEL2, NSUN5P2, TMEM248, ROR2, DR1, COPS8, TMEM243, BTN1A1, DNAJC8, ZNF248, PDSS1, APP, RANGAP1, CDKN2AIP, TEX2, CYP20A1, CPNE7, RSRC2,
CBL, PIGQ, OR7E36P, STRN3, LALBA, PHF3, NR2C1, KAT2A, MED8, TBL3, NFU1, HPS5, LEMD3, WASF1, MED23, PRICKLE3, ANKRD55, NET1, RANBP6, CDK13, ZMYM4, IZUMO4, HNF1B, NFYB, SMYD5,
GIN1, RHOG, DDX56, SHC1, FAM186A, TFDP1, ST3GAL5, GPN3, CTDSPL, DUT, PCMT1, CBR4, DPP8, NSUN3, RAP1B, ARNT2, GDF15, SLC2A5, VEGFB, KDM3B, NAA16, TRIM17, ATP6V0D1, RTN4, MATN4,
PHTF2, EIF2S1, TFG, LIMK1, MTHFS, PTGER2, MFN1, TMPO, CD72, PHF20, BAZ2B, INPP5B, CEP76, SMC2, ZNF106, HNRNPU, MYOD1, ARHGAP11A, TIMM8A, ORC5, MDH1, LGALS3, RNASEL, DOCK5, KPNA1,
AATF, PSMD2, CLDN4, ACOT13, NUCLEOLIN, CACNA2D3, BCKDHB, EXOSC2, RHBDL1, ZNF226, PPP1R14B, PUS7L, BORCS8, RRS1, DNAJB14, RPS24, LRRC8E, RPL21, WDR77, EIF5A2, THBS3, GDF11, ATP6V1H, PRKAG1, LMBRD1,
ALS2CL, TYW1, SLC19A4P, GMPR2, ATF3, ATP10A, MRPL18, OPN3, TSPYL4, NGRN, DDX27, UGGT1, PRKRA, APOBEC1, ARPC5L, SS18, DEXI, SAP130, GINS3, SLC25A14, NIF3L1, RPL7A, ZHX3, ALKBH1, NUDCD3,
CSTPP1, TBK1, TMED2, GTF2E1, RAB5B, DEPDC1, UBR2, TUBA1A, SH3TC2, BTD, PRMT7, FIRRM, COIL, MKLN1, MFSD1, ZNRD2, METTL1, COMMD9, GLB1L, AIFM1, GOLGA7, PDXDC1, NDUFAF3, DDX21, PPP2R2D,
IARS2, SART3, TBC1D15, CSTF1, PAK1IP1, INPP5J, UBE2E3, MRM2, SLC9A6, RTCA, VAPB, B4GALT2, PCYT1A, PPP1R2, BRCC3, ACTR2, SMARCC1, CSTF2, CTDP1, PDE1A, CSN1S1, IMP4, PROSER1, PKP3, TMEM242,
SLC6A5, LAMTOR5, AKAP7, ATG7, RAD51B, VPS33B, PTPN18, H2BC15, IKBKB, KPNA6, HHIPL2, PSMB1, GTF2H5, PRMT3, CCDC33, PHEX, CWF19L1, PSMG2, RPLP0, NFE2L2, FAM114A2, PCF11, TTC4, RPS6, KIF20B,
AVEN, MRPL48, FZD7, IP6K1, EREG, DOC2B, ZFYVE21, UGGT2, UNC50, APIP, RAB13, PIP4K2C, LIN7C, POP1, FBXL2, RBM23, KIF18B, RPS12, TRAPPC4, ABRAXAS2, KRT37, TPM2, ACVR1, NUP62CL, XIAP
